Organism: Homo sapiens
Source: Enrichr library LINCS L1000 Chem Pert Consensus Sigs
Set type: genes differentially expressed after treatment with a drug or compound
Resource: https://maayanlab.cloud/sigcom-lincs/#/Download

Up-regulated or higher (241):
FKBP1B, GPD1L, SLC39A8, ARHGAP6, CHIT1, MFSD1, FABP6, PMP22, SORD, DES, RAD23B, CAPN2, DNAJA3, AGR2, ACVR1B, CACNA2D3, MSL1, PPP3CA, NR2F2, NBEA, SERHL2, SOX17, TAP1, CST3, CCL19,
SOBP, CNOT4, CST4, BMP2, TRIM14, FIS1, CD302, NDNF, ZNF302, KCNAB1, NSDHL, CHRDL1, RFX5, AP1M2, ADIRF, VWF, DRAM1, FBXL12, TSPAN1, ESR1, CDCP1, F3, SPRY2, ARHGAP29, GPRC5A,
SINHCAF, TNNT1, TMEM100, MGP, SRPX2, CD9, TFPI2, PPL, CAPG, SPARCL1, SPRED2, AKAP12, PLN, MYOF, CRYBG1, RETREG1, CACNA2D2, QPCT, FAM171A1, PDGFRL, VAMP8, SFRP4, IGFBP2, S100A10, TM4SF1,
ACP2, TM9SF3, COBL, GFRA1, IL6, SORBS2, PRKAR2B, KRT7, RFC5, SVIL, ADRB2, PDLIM4, CLEC10A, BZW2, SDC4, AMACR, KRT15, AQP3, CYCS, SFTPD, IFRD2, NOTCH2, ANXA1, TOP1, KLK3,
GPX1, CFB, PTPRD, NEFH, VPS28, ELK3, TGM2, TBCB, ORMDL2, PCDH9, CILP, FOLR1, PIN1, LXN, CEP55, TBC1D9, TPPP3, HMGA1, TFPI, CRYM, OLFML2A, CD40, ISL1, NLGN4X, TNFSF10,
ABCA3, CTSH, ANXA3, SPINT2, CD1E, TSPAN13, PLXNA2, TACSTD2, BMP7, KRT13, TMT1A, S100A11, MSMB, PLCB1, IMP4, HBB, BSCL2, LTA4H, FUT8, AOX1, TSPYL5, KLK2, KHDRBS3, CNPY2, RYR1,
HOXC6, GATA2, PDE10A, MAPK13, APLP2, NOX4, CSGALNACT1, GSTP1, EMP2, PRMT1, FMOD, RGS5, DHCR24, MMP7, POLR2I, PNKP, ZFPM2, PTGES, WFDC2, CHST2, EFHD2, TOR1A, CLDN7, GALNT3, FXYD3,
GALNT7, MT1E, FYB1, FABP5, CDH6, AHNAK, FLRT3, AXL, PGC, ID1, M6PR, STMN4, SGK1, KRT18, TSC22D1, FSD1, ALDH1A3, KRT19, SATB2, ITPR3, SLC22A4, BAD, PCSK5, CSTA, TACC2,
RNF167, EGFL6, EDEM1, AMDHD2, PLBD1, OGN, PMEPA1, MSLN, FGF13, SFTPA2, NPY, EFEMP1, TGFA, MMP9, SFRP1, FOXA1, RCN1, LGALS3, ALDH3A1, TARP, CYP4B1, SLC44A4, BMP6, PTPRE, RARRES1,
SYBU, PSAP, ALOX15B, RNH1, DKK3, TPSAB1, EMP3, CAPNS1, EIF5A, TPSB2, SPOCK1, STK39, TXNIP, MAOA, CALB1, MT1M

Down-regulated or lower (245):
A2M, ABCA5, ABCG1, ACAA2, ACTA2, ADH5, AGT, AHSG, AKIRIN1, AKR1B10, AKR1C3, ALB, ALOX5AP, AMBP, ANKRD11, ANKRD12, ANXA4, AP1S2, APOB, APOC3, APOH, AREG, ARG1, ARMCX3, ARMCX6,
ATF3, ATP6V1D, ATP7A, ATP8B1, BAAT, BAG2, BANP, BGN, BTG3, BTNL8, C4BPA, C4BPB, C9, CALD1, CAPN3, CBX1, CD248, CD52, CD69, CDK2AP1, CEACAM1, CHAC1, CHMP1B, CIB1, CLCA1,
CLEC2B, CMC2, COL5A1, CP, CPB2, CRABP1, CREM, CRP, CSRP2, CYP3A4, CYP3A5, CYP51A1, CYTIP, DAAM1, DAAM2, DACT1, DCT, DDIT3, DDIT4, DDR2, DDX3Y, DLK1, DPYSL3, DUSP2, EGLN3,
EGR2, EIF1AY, ELN, EML4, FABP1, FADS2, FAM117A, FASN, FCGBP, FCMR, FEZ1, FGA, FGB, FGG, FGL1, FTH1, GAS2, GCG, GCNT3, GNAS, GOLGA8A, GPATCH8, GPM6B, GPX2, GUCY1A1,
HABP2, HECTD3, HMG20B, HMGCR, HOXA5, HPGD, HSD17B2, HSP90AA1, HSPA13, HSPB7, IER5, IFI44, IFI44L, IFIT1, IFIT2, IFIT3, IFRD1, IGFBP1, IL2RB, INHBB, IQGAP2, ITIH2, IVNS1ABP, JMJD6, KDM5D,
KIF21B, KLF2, KLF6, KLF9, KRT1, KRT20, LAMB1, LAMTOR3, LAPTM4B, LAPTM5, LECT2, LGALS3BP, LGALS4, LRIG1, LSP1, LTN1, MAGEA3, MAGEA6, MAP1LC3B, MARCKSL1, MBP, MCOLN1, MFAP2, MKNK1, MLANA,
MUC5B, MXRA7, MYO1D, NFATC3, NGRN, NID1, NOTCH1, NR4A2, NR4A3, OASL, ORM1, OXA1L, P4HA1, PBLD, PCK1, PCSK6, PER1, PFN2, PLA1A, PLAGL1, PLCXD1, PLIN3, PLP1, PLSCR3, PLVAP,
PMEL, PPARD, PPP1CB, PRAME, PTP4A1, QPRT, RANBP9, RBM3, RCAN1, RNFT1, RPS4Y1, RRAGC, RUNX3, SCGB1D2, SCML1, SCRG1, SDC3, SEC14L1, SELENOF, SELENOP, SERPINA4, SERPINA7, SH3BGRL, SIK1, SKAP2,
SKP1, SLC16A6, SLC23A2, SLC2A1, SLC46A3, SLC6A8, SNAI2, SNX11, SOD1, SOS2, SPINK1, SPINK2, SRGN, SULT2A1, SUPV3L1, TCTA, TDO2, TENT5A, TFAP2A, THBS2, TIMP3, TM4SF4, TOX3, TSC22D2, TSPYL4,
TTC3, TTR, TUBB2A, TUBB2B, TWIST1, TYR, TYRP1, UBE2G2, UGT2B15, UGT2B4, UROD, VNN1, YIPF5, ZBTB20, ZFYVE26, ZIC1, ZNF160, ZNF274, ZNF44, ZNF665

Gene list: Clebopride
